# Aceclofenac-1 mg/kg in Corn Oil-Rat-Kidney-1d

Organism: Rattus norvegicus
Source: Enrichr library DrugMatrix
Set type: genes differentially expressed in rat or human cells and tissues after a compound
Resource: https://ntp.niehs.nih.gov/drugmatrix/

Up-regulated or higher (348):
Slc19a1, Slc6a18, Hddc3, Crym, Pccb, Cavin3, Baat, Atp5mc2, Orm1, Mcpt1, Rraga, Aif1, Hmga2, Sert1, Tagln, Nptxr, Isca2, Fbp1, Inhbe, Mif, PTHR1, Suclg1, Pxmp2, Herpud1, Igfbp3,
Npc2, Plaat3, Mpc1, Jun, Glb1, Agxt2, Rpl12, Tmem50a, Ppp1cc, Odc1, Isg20l1, Trak2, Slc3a1, Ubqln1, Fahd1, Atp1b3, Tnfsf12, Gatad2b, Tmem205, Met, Pklr, Rpl39, Thbs4, Bsg, Idi1,
Anxa5, Gstt3, Gnmt, Coa5, Gclm, Ndufb11, Pcsk7, Tmem150a, Dnajc3, Tsc22d1, Cox7b, Msmo1, Fkbp1a, Ypel3, Apoo, Pabir1, Gphn, Kcna2, Rapsn, Kti12, Akap4, Hspa8, Pgrmc1, Add3, Glyatl2,
Hadh, Bach1, Pnrc1, Cyp4a8, Puf60, Unc5a, Defb1, Hrg, Hadhb, Bex3, Acadvl, Prpf6, Prpsap2, Tollip, Igfbp2, Numb, Pgap6, Cd74, Cmbl, P2rx2, Pdzk1ip1, Slk, Rabl6, Canx, Pip5k1c,
Cox17, Lamp1, Nlgn2, Tacr1, Pecr, Ppp1r18, Guk1, Mmp2, Hal, Lyz2, Ywhag, Mag, Tbca, Src, Gldc, Cuta, Ndufb8, Fbxw11, Fbxw5, P4hb, Ppp4r3a, Il33, Sdf2l1, Ctsd, Retsat,
Eif4a1, Ccr5, Sdc2, Ybx1, Mtor, Rps17, Zfp36l1, Tnf, Lias, Acta2, Slpi, Cib1, Hsd17b10, Psmd11, Sod1, Usp3, Bsnd, Btg2, G0s2, Rnpep, Ldhb, Ncoa3, Dapk1, Stmp1, Khk,
Spry1, Ephx1, Anapc2, Rpl29, Map3k12, Ubald1, Iah1, Adam10, Gatm, Smco4, Suox, Adra1b, Cyp2e1, Eci3, Ezr, Lrpap1, Cpq, Ppm1f, Thnsl2, Grn, Calm3, Rps5, Col18a1, Sparc, Vps51,
Sar1b, G6pc1, Ndufa5, Dusp2, Pth2r, Grm7, Inmt, Clpp, Pck1, Ctcf, Pcmtd2, Dst, Hand1, Rab17, Cdc42, Tcea3, Higd2a, Slc45a3, Degs1, Slc22a2, Inpp5f, Gadd45a, Capn15, Prodh2, Cfap36,
Baz1b, Rps6, Hspa5, Mrps25, Glod5, Hpn, Dpf1, S100a1, Rbm8a, Gpx3, Msrb1, Isyna1, Psma1, Ddit4l, Nipsnap1, Fahd2a, Kmt2b, Tpsb2, Ndufaf8, Ostf1, Tmem176a, Fbln5, Slc22a18, Gnb1, Lamtor1,
Ndufb10, Gfm1, Acsl1, Slc29a3, Popdc2, Srsf5, Slc14a1, Bag6, Commd6, Cltrn, Mrpl16, Mbd3, Comt, Banf1, Brd2, Serping1, Acsm2, Dmac1, Fmo1, C1h11orf58, Ghdc, Rarres2, Wfdc2, Gem, Btbd2,
Zfp469, Cyp1b1, Tle5, Hoga1, Tff3, Ddx1, Nedd4, Hnmt, Hprt1, Mrps9, Atp5mf, Cxcl12, Gsta3, Cotl1, Map2k5, Cisd3, Ube2b, Chst10, Ctsh, Tpcn1, Rps11, Pmvk, Taldo1, Pdia4, Asgr2,
Slain2, Gprc5c, Chd8, Hrk, Adra2b, Mgat1, Rai14, Arpc1a, Ggh, Mgll, Eif3h, Shmt2, Prss8, Ivd, Mrps14, Asic3, Acsl4, Vps29, Rnf5, Clybl, Selenop, Abtb2, Cx3cl1, Zeb1, UGT1A6,
Sdhb, Grhpr, Fam20c, Rpl32, Ssna1, Psmc4, Aldh16a1, Vipr1, Tmem14c, Tpt1, Arf5, Vkorc1, Mrfap1, Mrps5, Samm50, Mgst1, Dio1, Fhl2, Fgf9, Faap24, Smad5, Acyp1, Slc27a2, Kifc1, Adora3,
Araf, Slc22a1, Ccs, Dhrs1, Ibsp, F3, Trir, Crmp1, Tst, Glmp, Katnbl1, Cdk5, S100b, Swi5, Plac8, Tmem41a, Psmb3, Id3, Rps15, Cryab, Atp5f1d, Mgat3, Prph

Down-regulated or lower (252):
Hspe1, Nfib, Snx3, Ubl3, Ssr2, Ltap1, Anapc5, Urod, Ethe1, Mrps7, Gclc, Kifap3, Selenof, Sertad1, Larp4b, Mgp, Cisd1, Arf4, Cdc50a, Cs, Nit2, Zc3h15-ps3, Cpeb4, Gucy1b2, Erlin1,
Txn1, Rfk, Hnrnpk, Uty, Plpbp, Ammecr1l, Tmem183a, Tgoln2, Gabarap, Kgd4, Mrpl53, Lhpp, Mdh2, C1qbp, Sub1, Slc7a12, Dusp7, Trim35, Vdac3, Pcca, Park7, Gsta2, Rbbp6, Stt3b, Slc25a10,
Lrp2, Ces1c, Cul3, Galnt11, Ankrd13c, Sdhd, Spp2, Pgcka1, Slc22a12, Atp6ap2, Cfl1, Atp6v1a, Alas2, Tmed7, Anpep, Cops4, Clpx, Laptm4b, Tns1, Phb2, Tcp1, Zfand6, Pcbp1, Rpl23, Atp5f1a,
Dcn, Rere, LOC690109, Tsen34, Stmn1, Zfp410, Trappc13, Ahcy, Psat1, Slc30a9, Rps10, Pan3, Glul, Slc4a4, Umod, Snrpel1, Wsb2, Srrm2, Chchd3, Adhfe1, C18h18orf32, Bnip3l, RGD1564906, Fcgrt, Zfp36l2,
Dram2, Slc38a2, Cycs, Manbal, Apoe, Rbbp7, Cr1l, Rab29, Immt, Emc10, Tmed10, Nme2, Pgam1, Vegfa, Plau, Atp5mc3, Hao2, Adi1, Tspan3, Maf, Ankmy2, Atp5po, Psmc2, Uba2, Rhoc,
Rbp1, Cnot10, Cmpk1, Uqcrh, Ankrd10, HIAT1, Tpp1, Aldh6a1, Sostdc1, Zfp354a, Ei24, Apcs, Bckdhb, Epcam, Pdcd6ip, Pnp, Calml4, Calm2, Fbh1, Wls, Itprid2, Vdac2, Pitpnb, Gbe1, Cxxc5,
Ctsl, Psma5, Etnk1, Tmem256, Cstb, Hmgn1, Cd63, Fth1, Cops9, Eef2, Tuba1b, Cndp1, Anxa1, Dstn, Acadm, Acaa2, Tm9sf2, Tubb4b, Napa, Mrps23, Atp6v0b, Sesn1, Wdr13, Tagln2, Pmpca,
Ybx3, Rab6a, Ermp1, Pyroxd2, Snw1, Amfr, Acy1, Akr1a1, Hbs1l, Psph, Btf3, Dpys, Marchf6, Sdcbp, Dab2ip, Bkgd, S100a16, Snx5, Atp5mc1, Fundc1, Itm2c, Ak2, C10h5orf15, Churc1, Btbd1,
Dpp7, Arl2bp, Uso1, Slco1a1, Copb2, Akr7a3, Rps19, Kiaa1191, Ca2, Rbpms2, Dcxr, Rbis, Echdc2, Esd, Selenoh, Emc3, Atp1b1, Dus1l, Ppp1cb, Rnf10, Ppfibp1, Tprg1l, Atrnl1, Sypl1, Bri3,
Son, Cltc, Mccc1, Ldhal1, Diaph1, Pacc1, LOC103690178, Atp5f1c, Wbp2, Cdo1, Use1, Folr1, Dnpep, Aadat, Pttg1ip, Itpa, Macroh2a1, Rps8, Timm23, Id2, Rab5if, Nnt, Stard7, Ciao2b, Psma4,
Ddx6, Enpep
